Organism: Homo sapiens
Source: Enrichr library LINCS L1000 Chem Pert Consensus Sigs
Set type: genes differentially expressed after treatment with a drug or compound
Resource: https://maayanlab.cloud/sigcom-lincs/#/Download

Up-regulated or higher (242):
TXNDC9, GNA15, TNFSF10, HAPLN1, CARHSP1, CCNF, TRAPPC6A, ZNF217, CXCL12, CREBL2, SMPDL3A, SPATA7, KRT14, CTSO, TUBA1A, CKS2, LYPLA1, CALML5, KRT23, NMU, PKP1, PEX2, PSRC1, NFKBIE, HMGB2,
PLXND1, C1QA, DCK, S100A13, EMP2, IGFBP1, TK1, HNMT, ASPM, APOBEC3B, CRIP1, ITM2C, MCUB, FBXO11, CLEC2B, KIF4A, NR1H2, NDUFB3, PDLIM3, IFITM2, C1D, POLE2, RLN2, AHR, IL27RA,
TMSB15A, KRT5, GABRP, CRYAB, SNX10, DLGAP5, CDC42, STON1, FRZB, CDC20, TIMP2, RAB40B, COXFA4, SNRPG, COX6C, PCLAF, FAT2, TRAT1, TSPAN4, PSME1, GGH, ADGRE5, TNFRSF21, IMPA2, SUSD5,
FNBP1, DSP, SLCO4A1, STK26, ZDHHC4, HBP1, INAVA, HSPA2, ARPC5, ADGRG6, KIF11, CDK1, MET, ENPP1, SLC35A5, OXTR, RPA3, DEPTOR, SLC14A1, NPTX2, CDKN2A, TMCO6, PLS3, ACTR10, LACTB2,
DERA, GAPDH, IKZF1, SORL1, TNNT1, CXCL14, KLHDC2, VAMP8, CRYZ, WFDC1, CDC25B, TAGLN, RTN2, MIF, S100A2, FABP7, MAD2L1, SLC27A6, PSMA6, S100A4, CD48, TOP2A, POLR2L, CNPY3, KRAS,
ANXA4, KIF20A, HOXD1, AMIGO2, CKLF, TLE2, LPAR6, MFHAS1, LY6E, PSME2, MEA1, DHFR, CTSV, BUB1, VPS28, CCNB2, EN1, FST, SLC38A2, SLC29A1, ADGRG2, GTPBP8, TFPI, CX3CL1, ISG15,
TTK, CP, TGFB1, NSL1, PON3, PSMA2, PLPP2, ENY2, GPR37, LGALS3BP, NDUFB4, CCNG2, EVI2A, POLR2I, SLC1A1, RPL26L1, BIRC5, MGST2, MREG, AQP3, NEK2, TXNIP, PERP, CNIH4, IFITM1,
CKS1B, COMMD8, MFGE8, EFNA1, GNAS, PTTG1, GOLT1B, COX5B, C2CD5, TYMS, PFDN4, CDH13, TNS3, NPEPL1, CD58, MFAP5, TFAP2C, LMBRD1, CD1E, ATP9A, CDKN2C, MYL12B, HMMR, SCRG1, SYNM,
NUSAP1, CRIP2, FZD6, HSD17B11, SLCO3A1, TMEM14A, OPN3, SDC2, ECT2, SPRY4, CALHM2, ELOVL4, BTBD3, MAP7, MBP, LDOC1, CPB1, RMDN1, STMN1, CDKN3, ELOB, MRPL13, BHLHE41, TMBIM4, SPC25,
LAPTM4B, KRT19, HMGN3, ACYP2, MPPED2, RECQL, FXYD6, RGS13, SKAP2, SELENOP, NDC80, COX17, RGS10, CCNB1, IPO13, ZWINT, SDC4

Down-regulated or lower (245):
ABCC4, ABL1, ACSL1, ADI1, AGT, AHCTF1, AHCYL2, AK1, ALCAM, ALDH18A1, ALDH1A1, ALG8, ANXA3, ARAP2, ARMCX3, ARPP19, ASAP2, ASNS, ASXL2, ATF3, ATF4, BAG1, BASP1, BAZ1A, BEX1,
BMP2, BMS1, CALML4, CAPN2, CAST, CCDC86, CDC25A, CDKN1A, CDR2, CEACAM6, CFB, CHI3L1, CHORDC1, CHST15, CLNS1A, CNN3, COL14A1, COL15A1, COL5A1, CORO2B, CREB3L2, CRISP3, CRISPLD2, CTR9, CXCL1,
CXCL2, CXCL3, CXCL8, CYP1A1, DDIT3, DDIT4, DDX10, DEFA6, DKC1, DMBT1, DNAJB1, DNAJC2, DNAJC7, DNMBP, DNTTIP2, DPEP1, DVL3, ECPAS, EFNB2, EGFL6, EIF3M, ELOVL5, EPHB2, F3, FABP1,
FASTKD5, FKBP11, FOSL1, FOXJ3, FOXO1, FPGS, G0S2, GADD45A, GAL, GATA2, GCLM, GDF15, GEM, GFPT1, GJA1, GLUL, GNA11, GNL2, GNL3, GOLM1, GPATCH8, GPRC5A, GPX1, GRWD1, GSPT1,
GTPBP4, HBEGF, HECTD3, HERPUD1, HMGCS2, HMOX1, HNRNPA1, HSP90AA1, HSPA1A, HSPA5, HSPA6, HSPA9, HSPD1, HSPH1, IFRD1, IGFBP2, IGFBP5, IL1RN, IRS2, ITPR1, JMJD6, KCTD5, LCP1, LCP2, LMO4,
LONP2, LRBA, LRIG1, LRRC59, LSG1, LTF, LZTS3, MAGEA3, MAGEA6, MAK16, MAX, MECOM, MEIS2, MMP1, MMP12, MT1G, MT1X, MTHFD2, MYB, NAXD, NCOA1, NFATC4, NFIB, NFIL3, NGRN,
NOC3L, NOLC1, NOP16, NOP2, NPY, NUDT4, ODC1, OLFM4, OXA1L, PABPC4, PAK1, PCK1, PDCD11, PDZD8, PER1, PGD, PLTP, POU2AF1, PPFIA1, PPIF, PPP1R15A, PPRC1, PRKAR2B, PRKCQ, PSAT1,
PSMD3, PTP4A1, PUS1, QDPR, RABGGTB, RBM28, RBM6, RCN1, REG1A, REG3A, RGS2, RGS4, RHOB, RPL10, RPS6KA2, RRAGD, RRP12, RRP1B, RRS1, RTCA, SCD, SDF2L1, SEC14L1, SEC16A, SEC31A,
SEL1L3, SERP1, SERPINH1, SLC19A2, SLC3A2, SLC6A14, SLC7A11, SMCO4, SNAP25, SNX11, SORD, SPATS2L, SPINK1, SPP1, SRPRB, SRRM2, SSRP1, STXBP6, SV2C, TAC1, TAF1D, TBC1D4, TBX3, TCN1, TESC,
TFF1, TFF3, TNIK, TP53BP2, TPST2, TSPAN8, TUBB2A, UAP1, UCHL1, UPF3A, WDR3, WDR43, XBP1, XK, XPOT, YRDC, ZC3H13, ZNF266, ZNF423, ZYX

Gene set: Calpeptin
